Organism: Homo sapiens
Source: Harmonizome dataset Tahoe Therapeutics Tahoe 100M Perturbation Atlas
Set type: drug perturbation
Association: gene-drug perturbation associations by differential expression of gene following drug perturbation
Measurement: gene expression by RNA-seq

Increased expression (100):
- AKAP12 (A-kinase anchoring protein 12)
- HSP90AB1 (heat shock protein 90 alpha family class B member 1)
- GAPDH (glyceraldehyde-3-phosphate dehydrogenase)
- VIM (vimentin)
- EEF2 (eukaryotic translation elongation factor 2)
- TMSB10 (thymosin beta 10)
- TPM3 (tropomyosin 3)
- HSP90B1 (heat shock protein 90 beta family member 1)
- PTMA (prothymosin alpha)
- TPI1 (triosephosphate isomerase 1)
- EIF4G3 (eukaryotic translation initiation factor 4 gamma 3)
- HNRNPA1 (heterogeneous nuclear ribonucleoprotein A1)
- PRKDC (protein kinase, DNA-activated, catalytic subunit)
- HSP90AA1 (heat shock protein 90 alpha family class A member 1)
- LDHA (lactate dehydrogenase A)
- KRT18 (keratin 18)
- RAD51B (RAD51 paralog B)
- HSPD1 (heat shock protein family D (Hsp60) member 1)
- MYH9 (myosin heavy chain 9)
- ATP11A (ATPase phospholipid transporting 11A)
- ATP1B3 (ATPase Na+/K+ transporting subunit beta 3)
- ERRFI1 (ERBB receptor feedback inhibitor 1)
- SYNE2 (spectrin repeat containing nuclear envelope protein 2)
- ENO1 (enolase 1)
- UBC (ubiquitin C)
- NPM1 (nucleophosmin 1)
- RPS8 (ribosomal protein S8)
- CSDE1 (cold shock domain containing E1)
- KPNB1 (karyopherin subunit beta 1)
- RPLP1 (ribosomal protein lateral stalk subunit P1)
- PABPC1 (poly(A) binding protein cytoplasmic 1)
- GRAMD1B (GRAM domain containing 1B)
- RPL37 (ribosomal protein L37)
- YWHAZ (tyrosine 3-monooxygenase/tryptophan 5-monooxygenase activation protein zeta)
- YWHAB (tyrosine 3-monooxygenase/tryptophan 5-monooxygenase activation protein beta)
- HNRNPA2B1 (heterogeneous nuclear ribonucleoprotein A2/B1)
- DSPP (dentin sialophosphoprotein)
- RPL23 (ribosomal protein L23)
- CALM2 (calmodulin 2)
- RPS19 (ribosomal protein S19)
- RPS2 (ribosomal protein S2)
- DNAJC5 (DnaJ heat shock protein family (Hsp40) member C5)
- RPLP0 (ribosomal protein lateral stalk subunit P0)
- YWHAE (tyrosine 3-monooxygenase/tryptophan 5-monooxygenase activation protein epsilon)
- PKM (pyruvate kinase M1/2)
- KTN1 (kinectin 1)
- TFPI2 (tissue factor pathway inhibitor 2)
- PGK1 (phosphoglycerate kinase 1)
- SNRNP200 (small nuclear ribonucleoprotein U5 subunit 200)
- SET (SET nuclear proto-oncogene)
- PDIA6 (protein disulfide isomerase family A member 6)
- RPS4X (ribosomal protein S4 X-linked)
- DNAJA1 (DnaJ heat shock protein family (Hsp40) member A1)
- YBX1 (Y-box binding protein 1)
- FAF1 (Fas associated factor 1)
- MACROD2 (mono-ADP ribosylhydrolase 2)
- NR4A3 (nuclear receptor subfamily 4 group A member 3)
- PFN1 (profilin 1)
- RANBP2 (RAN binding protein 2)
- NAP1L1 (nucleosome assembly protein 1 like 1)
- CSGALNACT1 (chondroitin sulfate N-acetylgalactosaminyltransferase 1)
- MYOF (myoferlin)
- MORF4L2 (mortality factor 4 like 2)
- RPS21 (ribosomal protein S21)
- LDHB (lactate dehydrogenase B)
- RPL11 (ribosomal protein L11)
- KCNMA1 (potassium calcium-activated channel subfamily M alpha 1)
- EEF1G (eukaryotic translation elongation factor 1 gamma)
- YBX3 (Y-box binding protein 3)
- PYGL (glycogen phosphorylase L)
- EIF4G2 (eukaryotic translation initiation factor 4 gamma 2)
- KIRREL3 (kirre like nephrin family adhesion molecule 3)
- STAG2 (STAG2 cohesin complex component)
- RRM2 (ribonucleotide reductase regulatory subunit M2)
- EIF2AK2 (eukaryotic translation initiation factor 2 alpha kinase 2)
- GPHN (gephyrin)
- RPS27 (ribosomal protein S27)
- SCD (stearoyl-CoA desaturase)
- STC1 (stanniocalcin 1)
- SMYD3 (SET and MYND domain containing 3)
- RPL36 (ribosomal protein L36)
- CANX (calnexin)
- PSMA7 (proteasome 20S subunit alpha 7)
- CHD4 (chromodomain helicase DNA binding protein 4)
- MSH2 (mutS homolog 2)
- CEP250 (centrosomal protein 250)
- GLO1 (glyoxalase I)
- HDLBP (high density lipoprotein binding protein)
- DDX5 (DEAD-box helicase 5)
- EEF1A1 (eukaryotic translation elongation factor 1 alpha 1)
- KLF6 (KLF transcription factor 6)
- SLC38A1 (solute carrier family 38 member 1)
- BASP1 (brain abundant membrane attached signal protein 1)
- SUPT16H (SPT16 homolog, facilitates chromatin remodeling subunit)
- TMED2 (transmembrane p24 trafficking protein 2)
- MSH6 (mutS homolog 6)
- RPL8 (ribosomal protein L8)
- RPL26 (ribosomal protein L26)
- WNK1 (WNK lysine deficient protein kinase 1)
- SPTBN1 (spectrin beta, non-erythrocytic 1)

Decreased expression (100):
ZBTB20, TRIO, RICTOR, NABP1, NF1, SUPT3H, ZCCHC7, KPNA4, NFAT5, WSB1, CCDC91, EXOC4, ASH1L, ZFAND3, SPRED2, USP34, MKLN1, RNF145, PTK2, SRGAP1, KDM4B, IMMP2L, ETNK1, SMURF2, BABAM2,
CDK17, HDAC8, BIRC6, THOC2, ZNF644, PAN3, GBE1, MNAT1, PTPN12, ARID2, NOTCH2, ADGRG6, EHMT1, ATRX, PCLO, SHB, CCNL1, ZNF638, HERC4, COG5, STRN3, MON2, RNF213, UBE2E2, ZEB1,
SHC1, BRD4, EGR1, TAPBP, PPHLN1, PTPRN2, WDR43, FNIP1, DOCK3, COPA, SLC4A7, TMEM165, RBM39, XPO6, TTC17, POGZ, RASA2, SLC38A2, NKTR, LUC7L2, CUL3, RABGEF1, VPS13B, ERC1, WDFY3,
ZNF148, ELL2, PDE4D, GATAD2B, NLGN1, PATJ, WWTR1, PCNX1, TEAD1, SNX9, TMCC1, SNX13, DENND5B, SCAF8, TXNRD1, ANKRD17, PHF20L1, VCL, MEF2D, MAN1A2, RABGAP1L, PIBF1, LARP4B, AGRN, KMT5B

Set: Erdafitinib _NCI-H23
Erdafitinib perturbation in NCI-H23 cell line (Tahoe Therapeutics)
